Gene set: CPC012 HA1E 6H-1483-0018-10.0
Species: Homo sapiens
Database: Enrichr library LINCS L1000 Chem Pert
Set type: genes differentially expressed after treatment with a drug or compound
Resource: https://clue.io/

Up-regulated or higher (116):
AAK1, AASS, ABCA4, ABCC6, ABHD2, ADCYAP1, ADH5, AGO2, AGRN, ALDH3A2, ALG12, ALG8, AP2S1, AP3S2, APAF1, APOE, ARHGAP19, ARHGAP33, ARHGAP35, ARHGEF3, ARL6IP1, ATP5F1D, ATP6V0A1, ATP8B2, BIRC2,
BSPRY, BTF3P11, C5, CACNA1G, CBLL1, CCL25, CCND2, CCR9, CDKL3, CEP104, CEP76, CFH, CNMD, CPD, CRY2, CTF1, DCAF11, DERA, DICER1, DNMT1, DTL, EHD1, EMC7, EN1, ERGIC3,
FBXL12, FERMT2, FLJ42627, FOSL2, GRN, GTF2H2B, GTF2H3, HIGD2A, HNF4G, HOMER2, HSP90B1, HSPH1, HUNK, IGF2R, IGHM, INF2, INO80B, IPO9, ITGA2B, JMJD7, KCNJ12, KIF22, KLHL26, KRT4, LAP3,
MELK, MOG, MRM1, NEU2, NKAPD1, NOTCH1, NPHP4, NPTN, NR0B2, NREP, NTRK2, OR10H2, PARD3, PHGDH, PHKB, PID1, PKLR, PLCE1, PLPBP, PPM1H, PSMB5, PTK2B, PTMA, REEP4, RHOV,
SEC63, SFRP1, TANK, TBC1D1, TCF21, TCP10L, TCP11L1, TG, TLCD3A, TNFAIP8, TRIM13, UBE2C, USP15, WASHC3, ZNF148, ZNF586

Down-regulated or lower (72):
- ADCY2 (adenylate cyclase 2)
- CHD7 (chromodomain helicase DNA binding protein 7)
- ADO (2-aminoethanethiol dioxygenase)
- BTC (betacellulin)
- CLEC7A (C-type lectin domain containing 7A)
- ARMC9 (armadillo repeat containing 9)
- BBIP1 (BBSome interacting protein 1)
- IPO13 (importin 13)
- NUS1P3 (NUS1 pseudogene 3)
- DDX3X (DEAD-box helicase 3 X-linked)
- BABAM2 (BRISC and BRCA1 A complex member 2)
- BLMH (bleomycin hydrolase)
- C10orf95 (chromosome 10 open reading frame 95)
- DDR1 (discoidin domain receptor tyrosine kinase 1)
- FBN1 (fibrillin 1)
- POP4 (POP4 ribonuclease P/MRP subunit)
- MAPKAPK2 (MAPK activated protein kinase 2)
- FTSJ1 (FtsJ RNA 2'-O-methyltransferase 1)
- PSMD9 (proteasome 26S subunit, non-ATPase 9)
- FGA (fibrinogen alpha chain)
- DICER1 (dicer 1, ribonuclease III)
- LPGAT1 (lysophosphatidylglycerol acyltransferase 1)
- CLN3 (CLN3 lysosomal/endosomal transmembrane protein, battenin)
- ABCE1 (ATP binding cassette subfamily E member 1)
- OXA1L (OXA1L mitochondrial inner membrane insertase)
- BUB1 (BUB1 mitotic checkpoint serine/threonine kinase)
- EPRS1 (glutamyl-prolyl-tRNA synthetase 1)
- RNMT (RNA guanine-7 methyltransferase)
- GAB2 (GRB2 associated binding protein 2)
- APBB2 (amyloid beta precursor protein binding family B member 2)
- CCN2 (cellular communication network factor 2)
- COPB2 (coat protein complex I subunit beta 2)
- ATP6V1D (ATPase H+ transporting V1 subunit D)
- SPR (sepiapterin reductase)
- CAPRIN1 (cell cycle associated protein 1)
- EIF5A (eukaryotic translation initiation factor 5A)
- ESS2 (ess-2 spliceosome associated protein)
- CDC6 (cell division cycle 6)
- EIF2B3 (eukaryotic translation initiation factor 2B subunit gamma)
- DOCK5 (dedicator of cytokinesis 5)
- RTN2 (reticulon 2)
- BNIP3L (BCL2 interacting protein 3 like)
- ATXN7L1 (ataxin 7 like 1)
- EFNB1 (ephrin B1)
- BCL7A (BAF chromatin remodeling complex subunit BCL7A)
- ATG3 (autophagy related 3)
- HLA-DMA (major histocompatibility complex, class II, DM alpha)
- CHD4 (chromodomain helicase DNA binding protein 4)
- HROB (homologous recombination factor with OB-fold)
- HCG4 (HLA complex group 4)
- RPN1 (ribophorin I)
- TWF2 (twinfilin actin binding protein 2)
- CDC42BPA (CDC42 binding protein kinase alpha)
- BID (BH3 interacting domain death agonist)
- AICDA (activation induced cytidine deaminase)
- ARRB2 (arrestin beta 2)
- ADAMTS2 (ADAM metallopeptidase with thrombospondin type 1 motif 2)
- CYP2A7 (cytochrome P450 family 2 subfamily A member 7)
- PIK3R4 (phosphoinositide-3-kinase regulatory subunit 4)
- RECK (reversion inducing cysteine rich protein with kazal motifs)
- SKIC2 (SKI2 subunit of superkiller complex)
- DYRK1B (dual specificity tyrosine phosphorylation regulated kinase 1B)
- CFLAR (CASP8 and FADD like apoptosis regulator)
- TLE1 (TLE family member 1, transcriptional corepressor)
- CACNB1 (calcium voltage-gated channel auxiliary subunit beta 1)
- SMNDC1 (survival motor neuron domain containing 1)
- NALF2 (NALCN channel auxiliary factor 2)
- EML4 (EMAP like 4)
- ADM (adrenomedullin)
- FRMD8 (FERM domain containing 8)
- CAPNS1 (calpain small subunit 1)
- ARHGAP25 (Rho GTPase activating protein 25)
